Gene list: CPC013 NPC 24H-BRD-K62970326-10.0
Species: Homo sapiens
Database: Enrichr library LINCS L1000 Chem Pert
Set type: genes differentially expressed after treatment with a drug or compound
Resource: https://clue.io/

Up-regulated or higher (123):
- ACD (ACD shelterin complex subunit and telomerase recruitment factor)
- ACTL7A (actin like 7A)
- ANP32E (acidic nuclear phosphoprotein 32 family member E)
- APOOL (apolipoprotein O like)
- ASB4 (ankyrin repeat and SOCS box containing 4)
- ATF2 (activating transcription factor 2)
- ATP5PF (ATP synthase peripheral stalk subunit F6)
- BEX4 (brain expressed X-linked 4)
- BLMH (bleomycin hydrolase)
- CCDC30 (coiled-coil domain containing 30)
- CD93 (CD93 molecule)
- CDH3 (cadherin 3)
- CDK10 (cyclin dependent kinase 10)
- CDKN1B (cyclin dependent kinase inhibitor 1B)
- CMAS (cytidine monophosphate N-acetylneuraminic acid synthetase)
- COPS3 (COP9 signalosome subunit 3)
- CPD (carboxypeptidase D)
- CPOX (coproporphyrinogen oxidase)
- CTSL (cathepsin L)
- CYP2E1 (cytochrome P450 family 2 subfamily E member 1)
- DCAF6 (DDB1 and CUL4 associated factor 6)
- DECR2 (2,4-dienoyl-CoA reductase 2)
- DICER1 (dicer 1, ribonuclease III)
- DMWD (DM1 locus, WD repeat containing)
- DNMT1 (DNA methyltransferase 1)
- DPF2 (double PHD fingers 2)
- DUSP22 (dual specificity phosphatase 22)
- DYNC1LI2 (dynein cytoplasmic 1 light intermediate chain 2)
- ECPAS (Ecm29 proteasome adaptor and scaffold)
- EDA2R (ectodysplasin A2 receptor)
- ESR1 (estrogen receptor 1)
- ETS1 (ETS proto-oncogene 1, transcription factor)
- FAM50A (family with sequence similarity 50 member A)
- GAR1 (GAR1 ribonucleoprotein)
- GMPPA (GDP-mannose pyrophosphorylase A)
- H2BC8 (H2B clustered histone 8)
- HSPA1L (heat shock protein family A (Hsp70) member 1 like)
- HSPG2 (heparan sulfate proteoglycan 2)
- HUNK (hormonally up-regulated Neu-associated kinase)
- HUS1 (HUS1 checkpoint clamp component)
- IDUA (alpha-L-iduronidase)
- IFNGR1 (interferon gamma receptor 1)
- IGFBP1 (insulin like growth factor binding protein 1)
- IGHM (immunoglobulin heavy constant mu)
- IGKC (immunoglobulin kappa constant)
- IL12A (interleukin 12A)
- IL16 (interleukin 16)
- IL5RA (interleukin 5 receptor subunit alpha)
- INTS9 (integrator complex subunit 9)
- ITGBL1 (integrin subunit beta like 1)
- JMJD7 (jumonji domain containing 7)
- KBTBD11 (kelch repeat and BTB domain containing 11)
- KDM5B (lysine demethylase 5B)
- KIF22 (kinesin family member 22)
- KRT31 (keratin 31)
- LAP3 (leucine aminopeptidase 3)
- LIMCH1 (LIM and calponin homology domains 1)
- LMX1B (LIM homeobox transcription factor 1 beta)
- LOC100507009
- LOX (lysyl oxidase)
- MGRN1 (mahogunin ring finger 1)
- MLEC (malectin)
- MPZL1 (myelin protein zero like 1)
- MRPL15 (mitochondrial ribosomal protein L15)
- MTHFD2 (methylenetetrahydrofolate dehydrogenase (NADP+ dependent) 2, methenyltetrahydrofolate cyclohydrolase)
- NASP (nuclear autoantigenic sperm protein)
- NFIB (nuclear factor I B)
- NOX1 (NADPH oxidase 1)
- NPAS2 (neuronal PAS domain protein 2)
- NPEPL1 (aminopeptidase like 1)
- NPR1 (natriuretic peptide receptor 1)
- NR3C1 (nuclear receptor subfamily 3 group C member 1)
- NRF1 (nuclear respiratory factor 1)
- NRXN2 (neurexin 2)
- NUBP2 (NUBP iron-sulfur cluster assembly factor 2, cytosolic)
- NUDT9 (nudix hydrolase 9)
- OR10J1 (olfactory receptor family 10 subfamily J member 1)
- OR1D2 (olfactory receptor family 1 subfamily D member 2)
- PARD3 (par-3 family cell polarity regulator)
- PAX4 (paired box 4)
- PAX8 (paired box 8)
- PDE4DIP (phosphodiesterase 4D interacting protein)
- PHKA1 (phosphorylase kinase regulatory subunit alpha 1)
- PKLR (pyruvate kinase L/R)
- PLCE1 (phospholipase C epsilon 1)
- PLSCR2 (phospholipid scramblase 2)
- PMAIP1 (phorbol-12-myristate-13-acetate-induced protein 1)
- PPP1R14B (protein phosphatase 1 regulatory inhibitor subunit 14B)
- PRKX (protein kinase cAMP-dependent X-linked catalytic subunit)
- PRX (periaxin)
- PSG3 (pregnancy specific beta-1-glycoprotein 3)
- PSMD10 (proteasome 26S subunit, non-ATPase 10)
- PTPRC (protein tyrosine phosphatase receptor type C)
- PTPRO (protein tyrosine phosphatase receptor type O)
- RASA1 (RAS p21 protein activator 1)
- RBKS (ribokinase)
- REEP4 (receptor accessory protein 4)
- RFX1 (regulatory factor X1)
- RPA1 (replication protein A1)
- RREB1 (ras responsive element binding protein 1)
- RRP8 (ribosomal RNA processing 8)
- SEC63 (SEC63 protein translocation regulator)
- SERPINB13 (serpin family B member 13)
- SFRP1 (secreted frizzled related protein 1)
- SLC29A1 (solute carrier family 29 member 1 (Augustine blood group))
- SMYD3 (SET and MYND domain containing 3)
- TAF4 (TATA-box binding protein associated factor 4)
- TAF6 (TATA-box binding protein associated factor 6)
- TBC1D1 (TBC1 domain family member 1)
- TDRD3 (tudor domain containing 3)
- TEAD3 (TEA domain transcription factor 3)
- TFCP2 (transcription factor CP2)
- TJAP1 (tight junction associated protein 1)
- TM4SF1 (transmembrane 4 L six family member 1)
- TMEM106C (transmembrane protein 106C)
- TRAM2 (translocation associated membrane protein 2)
- TXNRD1 (thioredoxin reductase 1)
- UBQLN2 (ubiquilin 2)
- UGCG (UDP-glucose ceramide glucosyltransferase)
- WNT7A (Wnt family member 7A)
- WSB2 (WD repeat and SOCS box containing 2)
- WWC2 (WW and C2 domain containing 2)
- YRDC (yrdC N6-threonylcarbamoyltransferase domain containing)

Down-regulated or lower (64):
- ABHD5 (abhydrolase domain containing 5, lysophosphatidic acid acyltransferase)
- ACSBG1 (acyl-CoA synthetase bubblegum family member 1)
- ADAM28 (ADAM metallopeptidase domain 28)
- ADCK2 (aarF domain containing kinase 2)
- ADCY2 (adenylate cyclase 2)
- ADGRB3 (adhesion G protein-coupled receptor B3)
- AKR1C1 (aldo-keto reductase family 1 member C1)
- APRT (adenine phosphoribosyltransferase)
- AQP1 (aquaporin 1 (Colton blood group))
- ARHGAP25 (Rho GTPase activating protein 25)
- ARHGAP35 (Rho GTPase activating protein 35)
- ARHGEF17 (Rho guanine nucleotide exchange factor 17)
- ATG12 (autophagy related 12)
- ATP6V0A2 (ATPase H+ transporting V0 subunit a2)
- ATP6V1F (ATPase H+ transporting V1 subunit F)
- BABAM2 (BRISC and BRCA1 A complex member 2)
- BBX (BBX high mobility group box domain containing)
- BCAT1 (branched chain amino acid transaminase 1)
- BLCAP (BLCAP apoptosis inducing factor)
- BNIP3L (BCL2 interacting protein 3 like)
- CABP1 (calcium binding protein 1)
- CADM4 (cell adhesion molecule 4)
- CAPN3 (calpain 3)
- CAPNS1 (calpain small subunit 1)
- CAPRIN1 (cell cycle associated protein 1)
- CAPRIN2 (caprin family member 2)
- CASP3 (caspase 3)
- CD7 (CD7 molecule)
- CHKA (choline kinase alpha)
- CIAO3 (cytosolic iron-sulfur assembly component 3)
- CNOT4 (CCR4-NOT transcription complex subunit 4)
- CNTNAP1 (contactin associated protein 1)
- COCH (cochlin)
- COL10A1 (collagen type X alpha 1 chain)
- CPNE6 (copine 6)
- CPSF1 (cleavage and polyadenylation specific factor 1)
- CSGALNACT2 (chondroitin sulfate N-acetylgalactosaminyltransferase 2)
- CSPG4 (chondroitin sulfate proteoglycan 4)
- CYP1A1 (cytochrome P450 family 1 subfamily A member 1)
- DLK2 (delta like non-canonical Notch ligand 2)
- DOT1L (DOT1 like histone lysine methyltransferase)
- EHD1 (EH domain containing 1)
- EID1 (EP300 interacting inhibitor of differentiation 1)
- ETHE1 (ETHE1 persulfide dioxygenase)
- ETS2 (ETS proto-oncogene 2, transcription factor)
- FAM149B1 (family with sequence similarity 149 member B1)
- GABRR2 (gamma-aminobutyric acid type A receptor subunit rho2)
- GOLGB1 (golgin B1)
- GPRASP3 (G protein-coupled receptor associated sorting protein family member 3)
- HNRNPL (heterogeneous nuclear ribonucleoprotein L)
- KHDC4 (KH domain containing 4, pre-mRNA splicing factor)
- LBR (lamin B receptor)
- LINC01558 (long intergenic non-protein coding RNA 1558)
- MAPKAPK5 (MAPK activated protein kinase 5)
- NTRK2 (neurotrophic receptor tyrosine kinase 2)
- PAFAH1B3 (platelet activating factor acetylhydrolase 1b catalytic subunit 3)
- PIK3R4 (phosphoinositide-3-kinase regulatory subunit 4)
- PPP1R17 (protein phosphatase 1 regulatory subunit 17)
- PRKACA (protein kinase cAMP-activated catalytic subunit alpha)
- PUM2 (pumilio RNA binding family member 2)
- SINHCAF (SIN3-HDAC complex associated factor)
- STAMBP (STAM binding protein)
- TGFBR2 (transforming growth factor beta receptor 2)
- ZSCAN12 (zinc finger and SCAN domain containing 12)
